Gene set: BRD-K15478481
Species: Homo sapiens
Database: Harmonizome dataset LINCS L1000 CMAP Chemical Perturbation Consensus Signatures
Set type: small molecule perturbation
Association: gene-small molecule associations by differential expression of gene following small molecule perturbation
Measurement: gene expression by L1000 assay

Increased expression (187):
BLM SF3A2 SRRD BCL7A NOX4 TTC38 CCL5 REEP4 GTF3C1 RNF40 CTSW FBRS EPCIP CNNM3 MYL1 WRAP53 PRKCA RPS28 TUBB4B PCSK7 B3GNT4 INPP5K EFHD2 VASH1 TECR
PARP8 CHST10 CLCN4 HCRTR2 FAM53B PRKRIP1 SPATA6 SHROOM2 TXN2 SPRING1 ARID5A NUDT7 GRIA4 SH3GL1 TMEM115 CAMP PRPF6 BMP2 NOC4L IL1RAP REEP2 SCLY PPY TXNRD2 CCDC88A
CLSTN2 BRINP1 XAB2 MEPCE APEX2 SCN1B CCDC81 YTHDF1 MLF2 TBC1D10B XKR8 MAZ SF3B3 APBA2 GRK3 NTRK3 GPR32 EIF3G CDC25A WAS PSEN1 TARP RITA1 ZNF335 STARD7
FNDC4 PIP5K1C IGSF1 BBLN EPS15L1 PIGQ CCNF KRTAP5-9 SPOCK1 VGLL4 XYLT1 SFXN3 ZFP36L1 IP6K1 PDGFRL HERC5 UQCRC1 CHMP1A GNA12 CNN1 PIAS4 LCN2 KCNK12 POLE MED9
HIP1R WDR25 RNF2 MCM5 RNF187 POLRMT PLEKHB2 MGAT4A MTMR10 SGTA BIK KCNJ16 SLC9A1 MPHOSPH9 DGKD SGF29 SLC29A3 PPP3CC GLB1L2 EPB42 MAOB HMGXB3 SCNM1 COX16 HGS
TNFSF13 P2RX2 FTSJ3 CSTF2 TSPAN9 IQCE LUZP4 SBNO1 RAB26 LMOD1 HCRT ARHGEF4 CEBPA LONRF3 NLGN3 M6PR NKG7 CPE DNAJC11 PIERCE1 CNGA3 COX15 PMFBP1 TAGLN RHOG
LGALS3 AHSP TNFRSF11A NACAD IGFBP6 STAU1 GAK LMAN2L FBXL15 PTPRA PDE5A RABGAP1L RALY DSCR4 B3GAT1 EXOC3 ASMT CTNND2 AP2M1 MTMR14 ACP6 TOP3A HARS1 KIF4A FLT3
CERK UBA1 MYO1F DMTN C1QTNF1 SYNJ1 PNMA2 PDGFD C1orf21 FAM184A DALRD3 MYBL1

Decreased expression (215):
RBM6, ERBB3, IVNS1ABP, PRKRA, TFG, MEST, TPRKB, CRYZ, TMEM230, FH, ACOT13, TJP1, RIOX2, RTCA, YIPF5, SRP72, GNG12, KRCC1, MECOM, MRPL16, LRP12, RAD23B, GNAI3, ANKS1B, NOAZFP,
PPID, SDHB, TM2D1, RBM5, CALCA, SELENOF, CD200, CALU, MPC2, EYA2, SKAP1, RPS20, KIF5B, SEC62, MCM2, C11orf58, ATG3, PDAP1, NPR3, SCFD1, SNAI2, NEAT1, RAB1A, GLTP, TEAD3,
SDHD, NDUFV2, EMC2, EEF1B2, UIMC1, PDHB, NDUFB6, NARS2, MAGOH, WASHC5, TSPAN31, LAMB1, RAB28, PIGC, STAT2, GNS, HDHD5, ABT1, DSG3, NFYA, GTF2A2, PKLR, GABPB1, TMED10, CSNK1G1,
PSMA2, RAB2A, SCP2, RBBP4, VCPKMT, SEC23IP, DLG1, DUSP11, ROCK1, BCCIP, TUSC3, GDF10, MYCBP, NDUFAF1, ANAPC10, PHKB, CR1, RHEBP1, RBM4, TCERG1, THAP9-AS1, RPL30, ZBTB35, PDE8A, GTF2H4,
CYP2D7, TCF12, IL12A, RABGGTB, SIGMAR1, BRD7, NDUFS4, LUC7L2, PDIA4, CHCHD3, SRSF4, CSGALNACT2, RPL24, EML2, CETN3, RWDD3, UQCRC2, LARP7, ZKSCAN1, LAMTOR5, SLC35A5, RSL24D1, RPL36AL, ANKS1A, ILF2,
MYC, RIDA, FCRL2, PSMD5, PDYN, RFX3, WWC2, BET1, RPL10A, SERPINA6, ETFA, ZNF814, SMAD4, PTH2R, PRKAG2, BTN2A1, RPL3, SLC25A24, FAM149B1, PSMA1, ENPP2, ZC3H7A, EMP1, MAP9, RSRC2,
HIBCH, HIGD1A, SMNDC1, TDP2, KLF6, ELP3, ACYP1, TSC22D1, HSP90B1, TMEM33, BTG3, CBX1, SLC35B1, GSTA1, TBL1XR1, CD69, SRP9, BNIP2, MRPS18B, MXD1, DLX5, ZNF426, SCAF8, ACTB, CNPY2,
EFCAB14, COMMD10, CTAGE9, MED28, SUCLG2, DPM1, TSR1, SPG11, FKBP2, CFAP20, STX18, CAPZA2, GTF2H1, CFLAR, TMOD2, ARPC3, OARD1, CLASRP, NUCB2, PTPN14, DMC1, TCP11L1, PPA2, PPT2, ATP5PB,
YES1, MMP19, HSPA4, AP4S1, BAAT, LAX1, ADAMTSL4, ABCA6, HSPD1, GLRX, RPL5, FAS, ABCD3, UBASH3A, MTX2
